Cebpe (DataSet_11_023)
Mus musculus, KnockTF

Method: differential expression after knockdown or knockout of a transcription factor or cofactor; direction is not given

Most changed genes, in the source's order (500):
Clec4e, Gdpd3, Krt16, Pstpip2, Cd38, Thbs1, Lcn2, Fpr1, Gpr84, Mmp14, Lmo4, Cebpb, Ifi44l, Acp5, S100a8, Ptger2, Ednrb, Trim13, Klf10, Gja4, Bambi-ps1, Il6, Clec4n, Slc40a1, Pgf,
Marco, Adm, Mefv, Treml4, Smpdl3b, Xaf1, Filip1l, Ube2e2, S100a9, Slpi, Timp1, Prkar2b, Tmem87a, Pltp, Slc7a2, Il1b, Cxcr4, Nap1l2, Lpcat2, Lpl, Akr1b8, Sod2, Gadd45g, Clec4a3, Spic,
Ampd3, Mtfr2, Itgb8, Cd14, Fmnl2, Rrad, Ccne2, Igsf6, Tshz1, Lag3, Ifnb1, Cd5l, Gda, Plac8, Slamf9, Irak3, Emb, Enpp4, Gstt1, Clec2d, Rhov, Emilin2, Slc39a4, Cd72, Lrrc8c,
Bst1, Gypc, Slc12a2, Exoc3l4, Dhfr, Rnase6, Gdpd1, Procr, Pxmp2, Pir, Slamf1, Pros1, Slc2a6, Klhl6, Fam236e, Iqgap2, Tnfaip2, Ddit4, Cdkn1c, Ly75, Tchh, Clec5a, Gclm, Ccl8, Ptgr3,
Fzd1, Hvcn1, Zfp429, F10, Cybb, Ankrd66, C5ar1, Papss2, Nqo1, Rhou, Atp6v0d2, Ifi30, Prm1, Rtn2, Pole, Cebpa, Serpinb1b, Dnmt3l, Zyx, Eeig2, Slc7a11, St7, E330020D12Rik, AA414768, Camk1d,
Fpr2, Ocel1, Tfec, Rin2, Magee1, Mrc1, Il12b, Ino80c, Eml2, Timd4, Gngt2, Gpr143, Slc37a2, Phlpp1, Depdc7, Asph, Tmem40, Ivd, Zfp672, Haao, Ptges, Ccnf, Atosa, Hoxa1, Mmp13,
Arg2, Avpi1, Ctla2a, Slfn4, Hopx, Rnls, Ahrr, Ikbke, Cd302, Angptl3, Itgb5, Il1a, Fam20c, Pstpip1, Pabir2, Loxl3, Fam3b, Nlrp3, Mafb, Ly9, Wdhd1, Samsn1, Npy, Sorl1, Ccl3,
Serpinb9, M1ap, Cenpa, Aoah, Layn, Nupr1, Lancl2, Fabp4, Bambi, Cdc42ep2, Cpne8, H3f3a, Zkscan17, Id3, Tbcel, Abcc1, Cers6, L3mbtl3, Prdx5, Ttc8, Ralgds, Clvs1, Gab3, Lrif1, Itgb7,
Pld2, Panx1, Bcl9, Cldn12, Me1, Cdkn2b, Mcoln2, Dusp6, Slc16a6, Ift70b, C130050O18Rik, Abhd6, Ccl24, Bend6, Trip6, Itgal, Prdm1, Ccl2, Igf1, Max, Pparg, Reck, Cbr2, Pdxk, Blmh,
Cd200, Rab5c, Tert, Cth, Prss46, Fabp7, Gstt4, Ptgr1, Idi1, Abcg2, Gdf3, Parvg, Psat1, Ms4a8a, Dusp2, Acsl1, Taf4b, Cbr3, Cox7c, Pilra, Fcgrt, Aaas, Lonrf1, Vasp, Cat,
Pik3cg, Gpr160, Cxcl2, Slc43a3, B3gnt5, Mob3c, Clec2i, Kitl, Ccdc146, Coq4, A630072M18Rik, Rhebl1, Copg2, Ptprj, Pccb, Dhrs3, Gas6, Gpr18, Sco1, Mt2, Parp8, Casp2, Stat4, Klf2, Socs1,
Itga4, Plcxd2, As3mt, Dmrtc1a, Ccne1, Ctla2b, Cdc25b, Bcdin3d, Txnip, Lcmt2, Abhd3, Dram1, Tnfsf4, Gsr, Abca1, Serpinb1a, Smim13, Pld4, Bckdhb, Zcchc24, Tmem178, Ppip5k2, Zbed6, Src, Csf2rb,
St3gal5, Ly6i, BC035044, Cxcl3, Rps9, Il7r, Vav3, Nxpe4, Lrrk2, Cryba4, Cyp3a13, Nrp1, Adck5, Dgat2, Acsl4, Dusp5, C3, Slc36a4, Sirpb1a, Pex7, Dock5, Exo5, Ccl7, Ncoa4, Rab39a,
Cysltr2, Ubd, Arl2bp, Ccr7, Ankrd37, Ccr5, Ctse, Mmp19, 2610306M01Rik, Inpp5b, Lrcol1, Dhrs4, Pdlim2, Pdgfrl, Mag, Ipo9, Xkr8, Pkdcc, Tspan3, Cnr2, Mertk, Slc30a4, Cacnb4, Tlr13, Mtmr14,
Nat9, Folr2, Cd1d1, Nkiras2, Gng12, Egln3, Slc25a24, Tnf, Cp, Csf1r, Ppfibp2, Lcp2, Malt1, 4930486L24Rik, Sulf2, Srxn1, Flna, Hspa1b, Hmgn3, Foxred2, Hlcs, Gja1, Agpat2, Nampt, Gpr132,
Klf7, Zbtb6, Sdcbp2, Fam72a, Otud1, Coro2a, Kcnab1, Mthfs, Cxcl9, Gpr85, Trim35, Haus5, Rps6kc1, Snhg8, Met, Lrrc14, Hmga2, Enpp5, C1ra, Syt16, Osbpl3, 4933433G19Rik, Zfp930, Chst14, Chtf8,
Zc3h4, Ccdc91, Zfp958, Pafah2, Mylip, Setmar, Afp, Dbp, Idh1, Stx3, Bhlhe40, Lacc1, Ecm1, Ankrd49, Aldoc, Sell, Stxbp1, Plgrkt, Amz1, Ublcp1, Cpd, Tgfbi, Ovca2, Plek, Mst1,
Tlr2, Unc119, Dnmt3a, Il12rb2, Trp53inp1, Coq7, Rfx5, Hmga2-ps1, Gadd45b, Sh3d19, Pcdh7, Zmynd15, Palld, Ccdc50, Lpar1, Hspa1a, Polg2, Bcl2l14, Bcl2l11, Stard3nl, Acoxl, Zfp874a, AI504432, Dab2, 2410006H16Rik,
Rabl2, Hamp, Efcab6, Timp2, Gpr35, Mansc1, Skil, Phlda3, Hivep1, Ugcg, Afg2b, Krcc1, 4931406H21Rik, Grap, Ap2b1, AI413582, Trip13, Lamc1, Gpcpd1, Cdkn2a, Txnrd1, Plekhg4, Parp3, Zfp784, Rnaseh2c,
Kctd9, Tma16, Myadm, Pdgfc, Fcrl2, AI429214, Arhgef3, 5033406O09Rik, Prkaa1, Ca13, Tceanc, 4933432I03Rik, Osgin2, Zfand1, Spsb2, Ccnl2, Hcls1, Phtf2, Baiap2, Serpinb9b, Pgd, Tmem67, Ece1, Msr1, Uqcr10
